Set: Up-regulated Genes In Striatum Of 6 Mon HD Q140 Mice Vs Q20 GSE78274
Species: Homo sapiens
Database: Enrichr library HDSigDB Human 2021
Study: GSE78274
Set type: gene signatures collected for Huntington's disease research
Resource: https://www.hdinhd.org/

Genes (944):
ABCA1, ABCA2, ABCA7, ABCA8, ABCB10, ABCB4, ABCB8, ABCC3, ABCD1, ABHD14B, ACACA, ACBD6, ACCS, ACHE, ACIN1, ACOX3, ACP2, ACTR5, ACVR2A, ACY3, ADAMTS17, ADAMTS6, ADGRL2, ADNP, ADPRH,
AGBL5, AHI1, AHRR, AIM2, ALDH1B1, ALG2, ALOXE3, AMER1, AMMECR1, AMMECR1L, ANAPC5, ANKFY1, ANKRD44, ANKRD45, ANO1, ANO10, ANTKMT, ANXA9, AP3S2, AP4E1, AP5B1, APAF1, APBB1IP, APMAP, APOD,
APOL1, APOL2, APOL3, APOL4, ARFGEF2, ARHGAP11A, ARL5C, ARMCX4, ARMCX5, ARMCX5-GPRASP2, ARMCX6, ARMH4, ARPC1B, ARSB, ASAP3, ASB1, ASL, ATAD2B, ATAD5, ATAT1, ATCAY, ATG16L2, ATL3, ATN1, ATP10B,
ATP5MC1, ATP6AP1, ATP6AP1L, ATP6V0A1, ATXN7L1, B3GAT1, B4GALNT4, B4GALT6, B4GALT7, BAHCC1, BAZ2A, BAZ2B, BBS1, BCHE, BCL11A, BEGAIN, BLM, BMI1, BNIP2, BRD3, BRINP3, BSCL2, BUB3, C1QTNF6, CACFD1,
CACNA1B, CACNA2D1, CACNG7, CALCRL, CAMSAP3, CAPNS1, CAPNS2, CAPRIN2, CARMIL3, CASQ1, CAST, CBLB, CBX4, CBX8, CC2D2A, CCDC116, CCDC177, CCDC39, CCDC71L, CCDC87, CCDC9B, CCL27, CCT8L1P, CCT8L2, CD200,
CD74, CD82, CDAN1, CDH10, CDH18, CDK12, CDKL2, CDKL3, CDS2, CENATAC, CENPB, CEP131, CEP135, CEP164, CEP97, CERS4, CFAP20DC, CFAP410, CGAS, CHD3, CHD6, CHDH, CHIT1, CHKB, CHP2,
CHUK, CLASP1, CLASP2, CLCN4, CLCN7, CLDN14, CLIP3, CLN3, CNNM3, CNTN6, CNTNAP5, CNTRL, COL11A1, COL16A1, COL2A1, COL5A3, COL6A2, COL6A3, COL9A2, COL9A3, COMMD3-BMI1, COMMD7, COPA, CORO1C, CPT1C,
CREB3L2, CREBZF, CRYZ, CSF2RA, CSMD2, CTC1, CTPS1, CTSZ, CUEDC1, CUL7, CXXC4, CYP4X1, CZIB, DCAF5, DCLRE1A, DCLRE1C, DCP1A, DDC, DDR1, DDX39B, DDX5, DENND6B, DGAT1, DGKA, DGKE,
DGKQ, DHCR7, DHRS1, DHTKD1, DHX37, DIDO1, DIS3L, DLG5, DNA2, DNAJC18, DOCK9, DOK7, DPP6, DPP7, DPYSL4, DSCAML1, DSP, DUS2, DUS3L, DUSP15, DUSP23, DVL3, DYNC1H1, DYNC1I2, DZIP1,
ECE2, ECHDC2, EDA2R, EDEM1, EHD4, EIF2AK4, EIF4G3, ELAVL3, ELF1, EMID1, ENAH, ENPP1, ENPP3, ENPP6, ERCC2, ERCC3, ERI2, ERLEC1, ERN1, EXD2, EXPH5, EYA1, F8, FAF1, FAH,
FAHD2A, FAHD2B, FAIM2, FAM193A, FAM219B, FAM229B, FAM3A, FAM3C, FAM53A, FAM53C, FAT1, FBN1, FBXO44, FBXO7, FECH, FER1L5, FGFR4, FIBIN, FIRRE, FKBP14, FKBP15, FLNC, FLOT1, FLOT2, FLT3LG,
FLVCR1, FNBP4, FOLH1, FOLH1B, FOXP4, FPGS, FRS2, FSD1L, FUBP1, FYB2, FYCO1, GAB2, GAB4, GALE, GALK1, GALNS, GALNT4, GAN, GARNL3, GDI1, GDPGP1, GFPT2, GGCX, GLB1, GLT8D1,
GLYCTK, GNG3, GNPDA1, GPAA1, GPATCH2, GPD2, GPI, GPR101, GPR149, GPR161, GPR22, GPR45, GPR85, GPRASP1, GPRASP2, GPX1, GREB1L, GRHPR, GRID2, GRIK4, GRIP1, GRN, GSE1, GSPT2, GSTCD,
GSTM4, GSTO1, GTF2A1, GTPBP8, GUF1, H2AC18, H2AC19, HACL2, HAS1, HAUS5, HCN3, HDAC1, HDAC7, HES6, HGSNAT, HHIP, HIGD2A, HIGD2B, HIP1R, HIPK2, HJURP, HLCS, HM13, HMGN3, HNRNPH2,
HNRNPL, HOOK2, HSD17B7, HSPA13, HTR2C, HTRA2, HTRA3, HUWE1, HYAL2, IDS, IFNAR1, IFNGR2, IFNLR1, IFT52, IGF1R, IGHMBP2, IGLON5, IGSF3, IL17RB, IL27RA, INPP1, INSYN2B, ISL1, ISOC2, ITGAD,
ITGAV, ITK, JAM3, JMJD4, JTB, KANSL1, KCNG1, KCNH6, KCNQ4, KCNU1, KCTD12, KCTD18, KDM6B, KIAA1328, KIAA1958, KIF16B, KIF7, KLHDC7B, KLHL14, KLHL42, KLHL5, KMT2C, KMT2D, KMT5B, KRT12,
KRT20, KSR1, L3MBTL3, LAMA2, LAMC2, LARP1, LCA5, LCP1, LDB3, LEKR1, LETM2, LIMK2, LIN28B, LINC01089, LIPE, LMAN2L, LMLN, LPCAT2, LPCAT3, LRIG3, LRP1, LRP3, LRRC8D, LRRN1, LRRN3,
LRSAM1, LTBP3, LTK, LUC7L3, LY6H, LYSMD1, MACROD1, MAGED1, MAN1B1, MAN2B1, MAP3K15, MAP3K7, MAP7D1, MAPDA, MAPK8IP2, MARCKS, MARK4, MARVELD1, MATN2, MBOAT2, MCCC1, MDC1, MDM4, MDP1, MECR,
MED12, MEG3, MEG8, MEIS1, METAP2, METTL27, MFSD11, MGARP, MICU2, MIEF2, MIF4GD, MIR22HG, MLIP, MMAB, MOB3B, MORC4, MPDZ, MRAP2, MRI1, MRO, MRS2, MSI1, MSRB2, MTA3, MTCL2,
MTFMT, MUTYH, MVB12B, MYL6B, MYO16, N4BP2, NACAD, NAGK, NCEH1, NDRG3, NEK7, NELFB, NELL2, NEO1, NFATC3, NFE2L3, NFKB2, NFXL1, NFYA, NINJ1, NIPSNAP2, NLN, NOL3, NOP14, NOVA1,
NPAT, NPEPL1, NPHP3, NPR2, NPY1R, NR3C2, NSUN7, NUCB1, NUDT13, NUDT6, NUP93, NYAP1, OCEL1, OGFOD1, OGT, OLIG1, OMG, ONECUT1, OS9, OSBPL5, OTUD7B, P2RX7, P4HTM, PABPC1L2B, PABPN1,
PANX2, PARP8, PARPBP, PCCB, PCDH10, PCDH11X, PCDH11Y, PCDH15, PCDH19, PCDH20, PCDHB10, PCDHB11, PCDHB12, PCDHB13, PCDHB14, PCDHB15, PCDHB16, PCDHB2, PCDHB3, PCDHB4, PCDHB5, PCDHB6, PCDHB7, PCDHB8, PCDHB9,
PCGF2, PCNP, PCYOX1L, PCYT1B, PDE3B, PDGFC, PDGFRA, PDK1, PDSS1, PEX10, PFAS, PFKFB4, PFKL, PGD, PHF2, PHF20, PHLPP2, PIEZO2, PIK3CG, PIK3R3, PLD6, PLEKHA2, PLK4, PLPP1, PLPP2,
PLPPR2, PLSCR3, PLXNA3, PLXNB3, PMM2, PNKD, PNMA2, PNPLA3, PNPLA6, POC1B-GALNT4, POFUT1, POGLUT2, POGLUT3, POLA2, POLR1A, POLR2A, POLR3A, POLR3B, POMT1, POU6F2, PPFIA2, PPOX, PPP1R13L, PPP1R3E, PPP1R3F,
PRDM11, PREPL, PRICKLE2, PRKAB2, PRKCQ, PRKDC, PRKN, PRMT3, PROB1, PRPSAP1, PRR12, PRRC1, PRRG3, PSAT1, PSEN2, PSME1, PTGS1, PTGS2, PTP4A3, PTPDC1, PTPRH, PVT1, PXN, PYGO1, QARS1,
QRSL1, QSOX1, QSOX2, RAB21, RAB32, RAB34, RABAC1, RAG1, RALGAPA1, RALGPS1, RBM11, RBM28, RBM3, RBM45, RCAN3, RCC1L, RDH12, RDX, REL, RELB, REST, RFC2, RFT1, RFTN1, RFX5,
RGP1, RGS13, RGS19, RHBDD1, RHBDD3, RHOBTB3, RHOJ, RIMBP2, RMC1, RMDN2, RMI1, RMND1, RMP64, RNASEH2C, RNF208, RNF25, RNF43, RNPEP, ROBO1, RPIA, RPS6, RRM2B, RRP15, RSRP1, RTL8A,
RTL8B, RTL8C, RTN4IP1, RTTN, RUNX2, RUSF1, S100B, SAMD12, SAMD14, SAMHD1, SAP130, SARM1, SASS6, SAT2, SCAPER, SCCPDH, SCG5, SCML2, SCN9A, SDR42E1, SEC61A2, SELENON, SEMA4D, SEMA6C, SERAC1,
SERPINA3, SETD1B, SFMBT2, SGCB, SGMS1-AS1, SGSH, SH3BGRL, SH3GLB1, SH3YL1, SHANK2, SHC1, SHLD2, SHMT2, SHROOM1, SIRT2, SKAP2, SLC12A3, SLC16A11, SLC16A14, SLC18B1, SLC19A1, SLC22A15, SLC22A17, SLC25A36, SLC25A38,
SLC27A2, SLC34A3, SLC35E4, SLC36A4, SLC37A1, SLC39A13, SLC43A2, SLC44A5, SLC45A3, SLC4A7, SLC52A1, SLC52A2, SLC66A1, SLC6A15, SLC75A1, SLC7A6, SLC9A9, SLITRK3, SMARCA2, SMIM10, SMIM10L1, SMIM10L2A, SMIM10L2B, SMIM20, SMIM24,
SMOC1, SNED1, SNRNP70, SNX21, SON, SORD, SOS1, SP100, SP140, SP140L, SPACA6, SPATA1, SPATS1, SPCS3, SPR, SRCAP, SREBF1, SRSF6, SSH1, SSR4, STAT1, STIMATE, STK36, STOML1, STRADA,
STUM, STX16, STX17, STXBP2, SULF2, SUMF2, SUPT20H, SYDE2, SYNE3, SYP, SYTL2, TAF15, TAF2, TAF4B, TAL2, TAOK3, TATDN3, TBCB, TBKBP1, TBL3, TCEAL3, TCEAL5, TCERG1, TCF12, TCP11L1,
TCP11L2, TCTN3, TDRD6, TELO2, TERB1, TET2, TEX261, TEX9, TGFB1I1, THOC2, THPO, THSD1, TIA1, TIMM22, TIMM8A, TLCD3B, TLCD5, TM7SF2, TMC3, TMC6, TMED8, TMEM117, TMEM144, TMEM150A, TMEM154,
TMEM178B, TMEM245, TMEM254, TMEM268, TMEM42, TMEM43, TMEM62, TMEM80, TMEM87B, TMEM91, TMEM98, TMLHE, TMPRSS5, TMSB15A, TMTC1, TMUB1, TNFRSF13C, TNKS, TNNT2, TNR, TOP3A, TPBG, TRAPPC1, TRAPPC14, TRAPPC9,
TRIM24, TRIM26, TRIM39, TRIM68, TRIM7, TRIQK, TRMT2B, TRNAU1AP, TRO, TRPC7, TRPM2, TRPV2, TRUB2, TSC22D2, TSNAX, TTC13, TVP23A, TYK2, UBA1, UBE2L3, UBE2L5, UCKL1, UIMC1, ULK1, UNC13B,
UROS, USP11, USP13, USP22, USP40, UTP20, VILL, VINAC1P, VPS37D, VPS8, VWA5B2, WARS1, WASHC2A, WASHC2C, WDFY3, WDR11, WDR91, WIZ, WSB1, WT1, WWP2, XPO5, XPOT, XRCC3, XRCC5,
YDJC, YIPF2, ZAN, ZC3HAV1, ZCCHC2, ZDHHC20, ZFAS1, ZFHX3, ZFP30, ZFP64, ZFP90, ZFTA, ZGRF1, ZKSCAN2, ZMAT1, ZNF136, ZNF182, ZNF2, ZNF207, ZNF219, ZNF23, ZNF274, ZNF287, ZNF316, ZNF333,
ZNF334, ZNF354C, ZNF358, ZNF483, ZNF518A, ZNF518B, ZNF521, ZNF580, ZNF592, ZNF618, ZNF687, ZNF692, ZNF7, ZNF711, ZNF878, ZRANB2, ZSCAN18, ZSWIM1, ZYX
